# ABL1 knockdown 96h PC3

Organism: Homo sapiens
Source: Enrichr library L1000 Kinase and GPCR Perturbations
Set type: genes differentially expressed after knockdown, knockout, mutation or overexpression of the named gene
Resource: https://clue.io/

Up-regulated or higher (300):
TBC1D1, OR7E24, RAB9BP1, SOX30, FLT3LG, RBMXL2, TGM5, MINK1, ALX4, MAP1A, RRS1, ZNF780B, ADRA1A, RIMS2, LOC730227, AMOT, LRRC37BP1, MYL9, LRIT1, CD4, ARHGAP28, KLHL12, B9D1, AZGP1P1, PTPRE,
MYH15, MAML3, CA7, GNAZ, TRIM3, DERL1, ZNF280B, FCN2, RPL7, TMSB10, STX7, SOX4, PTMS, TBC1D12, TACR3, TP53BP1, PHLDA2, SLC22A14, MEF2C, TNR, ATXN7L1, PPIP5K1, ZNF221, LAMC3, COL4A3,
FBXL18, TEX12, CHRNB4, BMP8A, ICOSLG, SPI1, DNAH3, PAK6, MIP, THAP9, PCYT1A, ANKRD10, ZNF81, PRO2964, KCNIP1, MSX2, HCN4, GNAT2, SPEF1, GRIK2, ASMTL-AS1, SLC4A10, RPL35A, GABRQ, GPR31,
NDOR1, RPS3A, FNDC11, PPARD, INSL5, CRYBB1, AFDN-DT, CRTC1, TMEM209, CEP164, ESRRB, HECW1, LLPH, EPB41L5, TRPV5, WSCD2, CEP250, FOXN3-AS2, DCC, APBA3, BTNL2, ZBTB17, H3C8, KCNB2, H1-1,
TRIM62, JRK, FAM90A1, CRB1, ZNF518A, LOC155060, FAM204A, SLC52A1, FARS2, ARHGAP19, NGB, LY6G5C, GABRG3, RNF17, KCNQ1, TIMP2, C1QB, SPACA1, HLA-DRB4, NEK11, AKIRIN2-AS1, NUDCD3, CHRNA6, LGALS13, GRN,
MAP3K6, HHLA1, SPTBN5, TSSK2, EIF2B5, DMAC2, FCAR, YTHDC1, GRIP1, ZNF287, NLRP3, ELP6, ZNF335, ABCD1, GATB, GP5, EXT1, RBM12B-AS1, ENY2, IFNA2, PLA2R1, SEC14L3, RNF122, PAX3, CEACAM4,
MIR622, TP63, TRPC5, TMEM143, VWA7, PABPC1, VAC14, RARB, NSD3, ZNF362, BAIAP2L2, DGCR6L, BCL3, PSMD5, ZNF154, HES1, CATSPERG, LPAL2, FAM76A, CTAGE11P, C3orf36, DISC1, CD1E, ZFTRAF1, ZC3H7B,
FSTL4, AGGF1, PODNL1, DDR1-DT, PCDH11X, AFDN, CST8, SPPL2B, SCN8A, MCOLN3, HEXA-AS1, GPX5, ADAM22, TNP2, DTNB, NOSIP, CDX4, PSG11, TULP1, TREML2, DAB1, PPIAL4A, BPNT1, FAM182B, ELOA2,
DRD2, OSBP, BMX, TP53I11, CRYBA1, FSCN2, HNRNPK, YEATS2, OR10C1, CDK5, MAP2K7, H2AP, FAM215A, GCKR, GPR75, SLC35A1, ZNF471, PTH, ARMC7, GRIA1, LAMP2, GPRC5B, SMAD5-AS1, GIP, MTRF1L,
PRX, KCNV2, LCMT2, XRCC2, KLK14, LCT, ZNF79, NUDT7, MAP2K5, SAG, REPS1, NHLH1, NEU2, MOB1A, CTC1, RAP1GAP, ACTG1, AP5Z1, KIFC3, FBXO24, DLX4, KCNMB3, EPB41L4A, ZFP36, MTSS2,
SS18, PIN1P1, GBX1, H3C10, SAFB2, CACNA1G, AP4M1, IRF2, INSL6, FCGR1A, DAXX, ZNF580, OR2C1, DVL2, CHMP5, FRS3, LENEP, LOC647070, TCP10L3, ATP2B3, ATG12, TUBGCP4, UBC, CC2D1A, NPHP1,
LOC92249, GP9, KRTAP1-1, VENTXP1, AVPR1A, NOX3, H2AC18, DCAF13, RAI1, PIN4, AQP6, GRK4, EXOC7, TULP2, GRIA4, MTHFSD, IL23A, GUCY2F, POMT2, PPBPP2, CKS2, IFT56, DLGAP4, SPAG11A, NPR3

Down-regulated or lower (300):
TBC1D29P, NCBP1, CENPT, RPL14, DUSP3, CENPA, BUB1, UBN1, RPL24, RPL29, ERC1, CSK, DMAC2L, SLC19A4P, R3HDM1, PPARA, UFC1, SZT2, GPT, BICDL1, DESI1, SLC35B1, RECQL5, SH3GLB1, LDHB,
COPB2, RTF2, C1orf105, IL9, FAM224A, CRYGC, TLCD3A, ZNF197, MCM4, PIP4K2B, RPL17, DUSP14, RNF14, SMIM2, SP3P, MAPK9, CLDN14, GFER, L2HGDH, RPL18, APAF1, PGRMC1, SRCAP, CDCA3, QPCTL,
RPS4Y1, WDR4, PML, OR12D3, NYX, TRAF3, RTEL1, MLXIP, EEF1G, PVT1, NIPSNAP1, PPM1A, IL22, PKLR, CCDC88C, SKIC8, YME1L1, PFKFB4, KIF2C, RTL10, CRH, PTGER3, OR1G1, MAP3K13, ANAPC5,
HS3ST3B1, TMCO1, CEP63, H2AZ1, MOS, CLASP2, MED27, CASR, ITGB1, MAB21L4, MC5R, NUP205, RBM7, USP29, POLR3D, NKX6-1, HIC1, OSM, AQP7, MCM3AP-AS1, IL21, AGFG1, CISD1, SCAND2P, DUS2,
MIA2, ADCYAP1, SLC13A3, DEPDC1, KRT31, JPT2, BRD7P3, RCHY1, PRAMEF11, LARP4, TAAR5, SMARCC1, PYHIN1, TMEM97, CLCN1, SMO, CCNA2, LRRC41, PARVA, RFX7, CCNJL, DNAJA3, GATA1, E2F1, NIN,
EPM2A, HCG26, DDO, STUB1, ORC4, AVPR1B, FGF23, PCDHGB6, LEMD3, GPR107, YY2, SMAD4, ZCCHC4, NPY2R, LIG3, IGHG1, PPP2R5A, SMC1A, HUWE1, CDC27, HUNK, ONECUT1, HSDL2, C13ORF41, LBR,
MBNL1, TDRD3, DENND4C, SLC11A2, GIGYF2, RINT1, TMEM50A, FAM120A, STX17, NCAPH2, CXCR3, RPL11, ASNS, PTPRJ, EIF1B, RPLP0, RPL7A, MOXD1, HRH1, KATNBL1, PPP1R3A, ATP6V0A2, UNC45A, SPRYD7, SLC25A46,
INVS, HTR6, CD209, NPR1, OXA1L, TDRD7, RPS12, TFAP4, PKMYT1, ANP32CP, PSMD7, ELP5, TMLHE, DEDD, SLC5A5, RPA2, ABCB6, MT1G, CDK13, TBXA2R, HPSE2, HCRTR1, MAGEL2, COG2, KLHL22,
IAPP, SAA3P, PPP2R5E, TAPBP, CDK5R1, MBD5, SYNGR1, L3MBTL1, NPAT, RAD51, EEF1B2, ENAH, ST3GAL4, TRIM10, HMMR, YLPM1, GAB2, ERGIC2, SETD2, GLE1, SLC39A2, TIMP1, MRPS2, XCR1, TADA2A,
MYL3, PLAA, IDS, PCDHGC3, JPH2, ARMCX4, KLF17P1, RPS16, GPR132, GMPPB, POLG, LRRC20, GDAP1L1, ERAP1, RPS14, FAM114A2, C14ORF56, DGCR11, GLI2, GTF3C3, SERPINB13, ST7L, NECAB2, WRNIP1, DMTF1,
FASTKD2, LY6G6C, TRMT11, ADAM2, HMG20B, CRYZL1, GIPR, ESYT1, MYOD1, FGF6, CYP2C19, ZDHHC18, PRMT2, USP12, GTF3C2, ADAM20, HOXA4, GSN-AS1, PHF2, ACTR10, TINF2, TCERG1, OSGIN1, ZSCAN12, KRTAP2-4,
NOL6, SPAG7, RPS20, MOSPD2, PAX5, CREB1, MCM3, HEATR1, ABL1, DRD3, EIF2B3, CUL3, HTR1D, FRMD8, RAN, MYC, IL1RAPL2, GJA8, RPAIN, ZNF174, SYNJ2, ZNF671, PLPPR2, ZNF227, PHKA1
